Organism: Rattus norvegicus
Source: Enrichr library DrugMatrix
Set type: genes differentially expressed in rat or human cells and tissues after a compound
Resource: https://ntp.niehs.nih.gov/drugmatrix/

Up-regulated or higher (321):
Abi3bp, Acp5, Acsl4, Acta2, Acyp1, Adamts9, Adgre5, Adora3, Aif1, Akr1a1, Alas2, Alox15, Alox5ap, Anapc2, Apobec1, Apoe, Arap1, Arhgap45, Arhgdib, Arhgef18, Arhgef3, Arl5c, Arpc1b, Arrb2, Bach1,
Bcap31, Bnip3l, Bpgm, Bri3, C1qa, C1qb, C1qc, C2, Capg, Card19, Cavin2, Cavin3, Cbln2, Ccl6, Ccn2, Ccng1, Cd37, Cd44, Cd53, Cd63, Cd74, Cdc25b, Cerk, Cfl1, Chd3,
Clcn1, Clec4a3, Clic2, Cmtm3, Cnp, Coa5, Col10a1, Col1a1, Col4a1, Col6a3, Col9a2, Copa, Cotl1, Creg1, Csrp1, Cstb, Ctla2a, Ctsf, Ctss, Ctsz, Cuta, Cxcl12, Cxxc5, Dab2ip, Dapk1,
Degs1, Dennd4b, Dennd5a, Dgat2, Dhrs1, Diaph1, Dlc1, Dnase1l3, Dnmt1, Dnpep, Dohh, Dpp7, Dusp2, Dusp7, Dynll1, Eef2, Ehd2, Esam, F5, Fabp4, Fbxl5, Fbxw5, Fcgr1a, Fcgr3a, Fcgrt,
Fcmr, Fcna, Fermt3, Fgf9, Fgl2, Fhl1, Flna, Fmnl1, Fth1, Furin, Gda, Gdi2, Git2, Gja1, Glmp, Glod5, Glul, Gnb1, Gngt2, Gpihbp1, Gpnmb, Gpsm3, Gpx8, Grn, Gss,
Gstp1, Hck, Helz2, Hmga2, Hmox1, Hp, Hspa5, Hspe1, Id3, Ifit3, Ifngr1, Il16, Il2rg, Ilk, Irf7, Isca1, Itgb2, Itm2c, Jak3, Jchain, Kcna2, Khk, Lamp1, Lat, Lcp1,
Lcp2, Lgals3, Lgalsl, Lilrb4, Limd2, Lmbrd1, LOC100910973, LOC120101643, LOC366772, LOC498277, LOC641523, LOC685020, Lrba, Lrg1, Lrp1, Lsp1, Ly86, Mag, Map4k2, Ebf3, Marcks, Mdh2, Med25, Metrnl, Mgat3,
Mgmt, Mgp, Mkrn1, Mmp9, Mpnd, Mpp1, Mrpl17, Mrps5, Mxd4, Myadm, Myh9, Ndfip1, Ninj1, Nlgn2, Nme2, Npc2, Nptxr, Npy, Oas1k, Oasl, Orai1, Orm1, Ostf1, P2rx1, Pabir1,
Pcolce, Pdlim1, Pecr, Penk, Phospho1, Pik3cd, Pilrb2l2, Pip4k2a, Pitpnm1, Pkn1, Pla1a, Plac8, Pld2, Popdc2, Ppp1r18, Prex1, Prf1, Prkd2, Prph, Psmb10, Psme1, Psme2, Ptp4a3, Ptpn11, Ptpn18,
Ptpn6, Ptprc, Pttg1ip, Rab11a, Rab24, Rab27a, Rab29, Rab4b, Rac1, Rai14, Rasa3, Rassf5, Rbm8a, Rbpms2, Rgr, Rhoc, Rhog, Rnasek, Rnasel, Rnf10, Rpl23, Rpl32, Rps11, Rps19, Rsad2,
RT1-Da, RT1-DMb, S100a16, S100a9, Samd9, Sdhb, Selenop, Selenow, Septin5, Septin9, Serping1, Sft2d1, Sh3bgrl3, Shisa5, Shprh, Slc40a1, Slc48a1, Slc7a7, Slco2b1, Slpi, Smap2, Smco4, Smpd1, Snx5, Sod2,
Sparc, Sptbn1, Src, Stat2, Stk10, Stmp1, Sub1, Tacr1, Tagln, Tagln2, Tgoln2, Tln1, Tmed10, Tmem134, Tmem14c, Tmem176a, Tnc, Tollip, Tpm2, Tpm4, Tprg1l, Tpt1, Tram1, Tsc22d1, Tspan3,
Ttn, Ttyh3, Txnip, Tyrobp, Unc119, Unc93b1, Uqcrh, Vcam1, Vsir, Vwf, Wbp1l, Wbp2, Wdr1, Wipf1, Xab2, Ybx3, Ypel3, Zfand2b, Zfhx4, Zfp36l1, Zfp469

Down-regulated or lower (279):
Gins1, B3GNT1, Atp6ap2, Prdx2, Trak2, Xpo1, Gclc, Psmc4, Calm2, Lzts2, Ubqln4, Top1, Mrpl53, Puf60, Mpst, Rps6, Ncaph2, Lsm5, Apeh, Smc3, Cks2, Rbm10, Mmp14, Abcb6, Slc30a9,
Nxt1, Arl4a, Dnajc9, Uba2, Cdca4, Fn3k, Tardbp, Dazap1, Hk1, Mrfap1, Ppp1cb, Carhsp1, Ndufb8, Bcas2, Rps20, Mcm4, Pcna, Ndufaf8, Hnrnpf, Marchf6, Dek, Usp7, Rmnd5a, Ncapd2, Dut,
Sltm, Eif2ak1, Tcp1, Als2cl, Baz1b, Ypel4, Hbs1l, Hmbs, Kgd4, Txn1, Abcb10, Ints13, Zfand6, Stradb, Hmgn1, Hemgn, Ciao2a, Zfp410, Tspan8, Rps8, Clk3, Supt16h, Ptpa, Vdac3, Rps15,
Akt2, Serbp1, LOC120102456, Lbr, Kat2b, Ucp2, Rpsa, Psme4, Babam1, Ube2b, Nkg7, Ibsp, Pcbp1, Psmd13, Emc2, Ctbp1, Cpeb4, Rnf19a, Rpp30, Psmd2, Hnrnpk, Aurkb, Eif5, Bola1, H2az2,
Ran, Fcnb, Pola2, Anapc15, Mtch2, Hspa8, Ewsr1, Tmpo, Serp1, Ifrd2, Scoc, Rnps1, Atad2, Cyb5a, Hdac1, Ikzf5, Cdk1, Prps1, Hmgb1, Tacc3, Bcl2l13, Spag9, Brd7, Churc1, Kifc1,
Espl1, Nup93, Prkar2a, Lig1, Myd88, Ndufb11, Prr14, Mob2, Calm3, Psmd5, Arhgap11a, Tmem256, Cnot10, Pnp, Atg101, Tjap1, Nedd4l, Pip5k1b, Mdc1, Rps10, Pole, Asns, Anp32e, Tubb4b, Anxa1,
Alad, Mxd3, Eef1b2, Rfwd3, Srgn, Ccne1, Hipk1, Sfpq, Kcnn4, Ccna2, Gusb, Ppp1r9b, Gadd45a, Cdkn3, Cdkn2c, Fbxo9, Farsb, Tfrc, Sike1, Gpsm2, Dhrs11, Tubb5, Arf5, Kel, Kntc1,
H2ax, Cdc45, Dlgap5, Pgam1, Rps3a, Rgs12, Hopx, Racgap1, Gata1, Psmc1, Rbbp7, Mrps12, Rb1, H1f0, LOC685548, RGD1564906, Slc16a1, Rpl10, Orc6, Dctpp1, Hnrnpm, Ywhah, Fen1, Mybl2, Rnpep,
Mrps16, Lcn2, Cdca8, Cox7b, Mier1, Fam111a, Gypc, Incenp, Snrnp27, Prc1, Nmnat3, Rrm1, Rps17, Cbx5, S100a4, Rpl10a, Rack1, Guk1, Eif2s1, Ckap5, Haus4, Skap2, Fbxo7, Cnot8, Pgp,
Clk4, Mcm5, Emc3, Usp1, Nup210, Rpl39, Rfc3, Taf4, Cltc, Hnrnpa1, Urod, Xpo7, Ankmy2, Vdac2, Gars1, Net1, Sod1, Igfbp5, Memo1, Cggbp1, Plbd1, Tcp11l2, Kif15, Trappc1, Tmcc2,
Tcf19, Lsm14a, Mtarc2, Cnot9, Lyz2, Stmn1, Maf1, Smc1a, Fancd2, Ap2m1, Fam174a, Srsf5, Mki67, Adra1b, Minpp1, Rec114, Mrps35, Rbbp6, Prg2, Larp4b, Rpia, Psmc2, Cenpt, Pck2, Anapc11,
Usp33, Babam2, Rpl6, Hmgb2

Set: Vinblastine-0.3 mg/kg in Saline-Rat-Bone marrow-1d
